Set: POLE4
Species: Homo sapiens
Database: Harmonizome dataset CM4AI KOLF21J CRISPRi Gene Perturbation Atlas
Description: polymerase (DNA-directed), epsilon 4, accessory subunit. POLE4 is a histone-fold protein that interacts with other histone-fold proteins to bind DNA in a sequence-independent manner. These histone-fold protein dimers combine within larger enzymatic complexes for DNA transcription, replication, and packaging.[supplied by OMIM, Apr 2004] (NCBI Entrez Gene Database, 56655)
Set type: gene perturbation
Association: gene-gene perturbation associations by differential expression of gene A following perturbation of gene B
Measurement: gene expression by RNA-seq

Increased expression (267):
MYT1 GREM1 PADI3 GJA5 IL17C FUT6 SDR42E2 CLEC4A SLC14A2 ACER1 GJA4 AGXT2 JSRP1 VWA7 FCN3 C1QTNF9B ARHGAP15 C7 SDSL PENK RIBC1 AMIGO1 CPLX4 SPATA31H1 C17orf107
CHRFAM7A DRC1 MSX1 NPIPA7 CRIP1 MYH13 C9orf152 FOXK2 PAQR5 SYDE1 MYH2 GSTT2B GLDC WHR1 POLR1B RESF1 TOP3B HLF PARP9 CSRP3 TEX101 HNF4A HDC FPR1 CCDC144A
ACTL8 LOC390937 WEE2 UCN SLC23A3 TRIM74 UNC45B TRPV3 RAB2A F2 LGI1 OR5V1 B3GNT8 IL2RG BMP5 MYOM2 ASPA LYVE1 ZNF492 MS4A4A IFITM3 SDR9C7 PLIN1 MAGEA2 PCDHB9
GPR151 TM4SF20 PDZD9 MSS51 HIC1 VSX2 LRTM3 LORICRIN PLAAT4 PCNX3 DMAC2 RAG1 OPRM1 GPX5 RAX2 CLDN16 CLDN11 SPCS2 WDR97 SPDYE9 CFAP206 OR56B2 CIMIP4 PNMA6F PRR20G
DEFB109B PRRT1B CIMAP1B H2BK1 H4C14 H3C14 MEIOSIN STMN4 SLC1A2 ALG10B CCR7 CCR4 EXOC3L4 FAM228A OR2L2 RPL39L GZMA BHLHA9 UROC1 CBLN3 PABPC1L2A IL16 DLK2 GIPR NEURL3
RPSA USP48 TSPAN1 LY6H UGT2B4 UGT2B7 MLANA SYT13 HNF1B MAG SERPIND1 CT55 MAP3K15 CHST5 POF1B EFCAB3 RESP18 DPRX C2orf66 KLF2 PRM1 C1orf105 APLNR CH25H PLA2G4D
PLA2G4E SMAD3 KCNC2 SLC40A1 NCR3LG1 CCDC154 CCL27 IGIP ZNF132 HPX LGALS14 NT5C1B ZC3H11D OCM FGR OTOP2 RBM24 ANKRD55 TPPP3 SDS B4GALNT1 SST ZCCHC12 CER1 TRIM7
APOC4 POU2AF1 ENTPD3 DRD5 AKR7A3 CTRB1 MAPK6 KCNN4 SEC14L3 CRHBP NPBWR1 GPD1 SPRR4 NEUROD2 ASCL5 FOXS1 RP1 CHMP7 AHSG ANXA1 ZPLD1 LPO ANKRD30B DMRTB1 XCR1
PHOX2A LOC102724877 STAP1 FGF6 CCDC89 CYP17A1 GRM6 DUS1L FXYD2 PITX1 BPIFC METTL24 TEX35 TSPAN11 VMO1 POTEE GBX1 ARHGEF6 CLCA4 ABCA10 SUN3 AGR3 PRSS54 CASQ1 CLCA1
HTR4 LRRC38 RIIAD1 ARGFX CLCNKB NEK9 CDKL4 PPOX PDRG1 CA13 URB2 IFIT5 FZD3 FOXO3 MROH9 OLA1 MSMO1 PTPN12 PTER MLF2 DCTN1 SHC1 SSH3 JAM2 PRICKLE2
NEDD8 ESCO2 SLC45A3 SCN11A KSR2 SLC3A1 TTC29 GTF2F1 SPATA33 PI4KB SPRYD3 NEXN NOTCH2 DAB1 SMG9 WHAMM PANK2

Decreased expression (126):
- ZNF185 (zinc finger protein 185 with LIM domain)
- CPNE9 (copine family member 9)
- CA4 (carbonic anhydrase 4)
- PCSK1N (proprotein convertase subtilisin/kexin type 1 inhibitor)
- TAF6L (TATA-box binding protein associated factor 6 like)
- DHX57 (DExH-box helicase 57)
- WNT5B (Wnt family member 5B)
- LYL1 (LYL1 basic helix-loop-helix family member)
- RBM26 (RNA binding motif protein 26)
- SNCB (synuclein beta)
- PNPLA1 (patatin like domain 1, omega-hydroxyceramide transacylase)
- NDUFAF6 (NADH:ubiquinone oxidoreductase complex assembly factor 6)
- HRG (histidine rich glycoprotein)
- PRSS22 (serine protease 22)
- POLE4 (DNA polymerase epsilon 4, accessory subunit)
- NOS3 (nitric oxide synthase 3)
- FUT9 (fucosyltransferase 9)
- NBPF8 (NBPF member 8)
- TNFAIP3 (TNF alpha induced protein 3)
- TNPO2 (transportin 2)
- TMIGD3 (transmembrane and immunoglobulin domain containing 3)
- PTGDR (prostaglandin D2 receptor)
- ANKRD36 (ankyrin repeat domain 36)
- GDPD1 (glycerophosphodiester phosphodiesterase domain containing 1)
- DDX6 (DEAD-box helicase 6)
- AURKC (aurora kinase C)
- MIXL1 (Mix paired-like homeobox)
- DGKG (diacylglycerol kinase gamma)
- OSBPL1A (oxysterol binding protein like 1A)
- NPAP1 (nuclear pore associated protein 1)
- BNIPL (BCL2 interacting protein like)
- COLEC10 (collectin subfamily member 10)
- DIXDC1 (DIX domain containing 1)
- XDH (xanthine dehydrogenase)
- SERPINE1 (serpin family E member 1)
- LAMC3 (laminin subunit gamma 3)
- SPESP1 (sperm equatorial segment protein 1)
- SERF1A (small EDRK-rich factor 1A)
- CATSPER2 (cation channel sperm associated 2)
- GSG1 (germ cell associated 1)
- NINL (ninein like)
- GALR3 (galanin receptor 3)
- CPLX1 (complexin 1)
- SPX (spexin hormone)
- CSNK2A3 (casein kinase 2 alpha 3)
- HMGCLL1 (3-hydroxy-3-methylglutaryl-CoA lyase like 1)
- ABLIM3 (actin binding LIM protein family member 3)
- APBB1IP (amyloid beta precursor protein binding family B member 1 interacting protein)
- RUMY3 (RUMY family member 3)
- TEX29 (testis expressed 29)
- MAGIX (MAGI family member, X-linked)
- STMN3 (stathmin 3)
- H3C12 (H3 clustered histone 12)
- CHRNA6 (cholinergic receptor nicotinic alpha 6 subunit)
- SLC66A2 (solute carrier family 66 member 2)
- PTPN22 (protein tyrosine phosphatase non-receptor type 22)
- NPIPB7 (nuclear pore complex interacting protein family member B7)
- DLX3 (distal-less homeobox 3)
- UBE2L5 (ubiquitin conjugating enzyme E2 L5)
- VEGFD (vascular endothelial growth factor D)
- VPS28 (VPS28 subunit of ESCRT-I)
- ZBTB7C (zinc finger and BTB domain containing 7C)
- INSL6 (insulin like 6)
- CPLANE2 (ciliogenesis and planar polarity effector complex subunit 2)
- CAGE1 (cancer antigen 1)
- FAM133A (family with sequence similarity 133 member A)
- TDRD10 (tudor domain containing 10)
- COL18A1 (collagen type XVIII alpha 1 chain)
- OCIAD2 (OCIA domain containing 2)
- SMKR1 (small lysine rich protein 1)
- BEAN1 (brain expressed associated with NEDD4 1)
- MAMDC4 (MAM domain containing 4)
- GAGE10 (G antigen 10)
- ZNF134 (zinc finger protein 134)
- RAD9A (RAD9 checkpoint clamp component A)
- FRRS1L (ferric chelate reductase 1 like)
- GOLGA6C (golgin A6 family member C)
- BEX5 (brain expressed X-linked 5)
- OR56A3 (olfactory receptor family 56 subfamily A member 3)
- LAT (linker for activation of T cells)
- ANKRD6 (ankyrin repeat domain 6)
- FIG4 (FIG4 phosphoinositide 5-phosphatase)
- CAPRIN2 (caprin family member 2)
- PPEF1 (protein phosphatase with EF-hand domain 1)
- FABP5 (fatty acid binding protein 5)
- PSMD8 (proteasome 26S subunit, non-ATPase 8)
- DCAF12 (DDB1 and CUL4 associated factor 12)
- ICAM3 (intercellular adhesion molecule 3)
- ANKRD12 (ankyrin repeat domain 12)
- LEMD3 (LEM domain containing 3)
- DZANK1 (double zinc ribbon and ankyrin repeat domains 1)
- MEAF6 (MYST/Esa1 associated factor 6)
- DCUN1D1 (defective in cullin neddylation 1 domain containing 1)
- AQP5 (aquaporin 5)
- FAM47E (family with sequence similarity 47 member E)
- UBE2E3 (ubiquitin conjugating enzyme E2 E3)
- PICK1 (protein interacting with PRKCA 1)
- CITED2 (Cbp/p300 interacting transactivator with ED-rich tail 2)
- TMEM221 (transmembrane protein 221)
- GRHL1 (grainyhead like transcription factor 1)
- ANGPTL7 (angiopoietin like 7)
- WBP11 (WW domain binding protein 11)
- CLSPN (claspin)
- PARVA (parvin alpha)
- TGFB1I1 (transforming growth factor beta 1 induced transcript 1)
- YEATS2 (YEATS domain containing 2)
- MAPKAPK5 (MAPK activated protein kinase 5)
- ANOS1 (anosmin 1)
- CNOT6L (CCR4-NOT transcription complex subunit 6 like)
- MINDY1 (MINDY lysine 48 deubiquitinase 1)
- ITGA4 (integrin subunit alpha 4)
- WDR17 (WD repeat domain 17)
- CWC22 (CWC22 spliceosome associated protein)
- MBD5 (methyl-CpG binding domain protein 5)
- SHANK1 (SH3 and multiple ankyrin repeat domains 1)
- NIT1 (nitrilase 1)
- B4GALT7 (beta-1,4-galactosyltransferase 7)
- NAT1 (N-acetyltransferase 1)
- SHC2 (SHC adaptor protein 2)
- ZDHHC22 (zDHHC palmitoyltransferase 22)
- DENND3 (DENN domain containing 3)
- TRHDE (thyrotropin releasing hormone degrading enzyme)
- RPP25L (ribonuclease P/MRP subunit p25 like)
- BCL2L1 (BCL2 like 1)
- MYBPC1 (myosin binding protein C1)
- RMI2 (RecQ mediated genome instability 2)
